EBF3
Homo sapiens, CM4AI KOLF21J CRISPRi Gene Perturbation Atlas, Harmonizome

Up-regulated genes (261):
ABCC3, ACER2, ADGB, ADGRF4, AGTR1, AIP, AKR1B15, ALPG, ANKRD53, APOL1, ARID1B, ART4, ASAP3, ASB12, ATP6AP1, BAIAP2L1, BANF2, BCL2L2, BFSP2, BLTP2, BMX, BOLL, BUB3, C1orf146, C1QTNF9,
C20orf144, C22orf42, C5orf34, CABP7, CALHM5, CALML6, CAPZA2, CCDC197, CCDC38, CCDC83, CD69, CD79A, CDHR5, CDKN2B, CELF2, CEP83, CFAP61, CFHR3, CGA, CGB7, CIZ1, CLEC4D, CLEC6A, CLIP4, CLSPN,
CNDP1, COL20A1, COL6A5, CPED1, CRB1, CSNK1G1, CXCL14, CXCL2, CXCR5, CYP26B1, CYP3A4, DAND5, DDX53, DENND1A, DEPDC1, DIPK1C, DISP1, DLEC1, DLX3, DOK7, DPRX, DSCC1, EGFLAM, ELOA2, ERLIN2,
ESRP1, EXOC1, FABP12, FABP4, FHIP2B, FIMP1, FOXE3, FOXR1, FOXRED2, FPR1, FSCN2, GALNT9, GCC2, GFM1, GKN2, GOLGA6L7, GPAT2, GPD1, GPR61, GRIA2, GTF2B, H3C14, H4C12, HAO2, HIP1,
HIPK4, HLA-DQA1, HTD2, IGF2BP2, IL12A, IL2RA, IQCF1, IQCF3, KCNA7, KCNT1, KLHDC1, KLHDC4, KLRC2, KLRF1, KLRK1, KRABD3, KRT12, L3MBTL1, LARP1, LBP, LGALS4, LIN28B, LIPH, LKAAEAR1, LRRC46,
LRRC74A, LRRFIP1, LURAP1L, LY6S, MAMDC4, MBNL2, MCHR2, MCIDAS, MEIOB, MEST, METTL4, MGARP, MIA, MINDY1, MNX1, MS4A6E, MTRFR, MUSK, MYO1A, MYOZ2, NAP1L4, NEK10, NOL6, NOTUM, OR10A2,
OR1L6, OR2A1, OR2A42, OR52N2, OSGIN1, OXGR1, OXT, PABPC1L2B, PARN, PAX7, PCDHA3, PCDHA7, PDCD11, PDE6A, PDXP, PFKFB4, PGM2L1, PHACTR3, PIM1, PNOC, POF1B, POLR1H, PPARD, PPARGC1A, PPIAL4A,
PRAP1, PRDM6, PRRT4, PRRX1, PRSS48, PRUNE2, PSCA, PSD4, PTPN20, PXT1, RANBP2, RELN, RETNLB, RHCG, RHOD, RHOH, RIGI, RRBP1, RS1, RSBN1L, RSPO3, RTL9, S100G, SCAF1, SCGB1A1,
SCRG1, SEPTIN12, SERPINA10, SERPINE1, SETDB1, SHC4, SIM2, SLC22A14, SLC37A4, SLC46A2, SLC51B, SLITRK1, SLITRK2, SMPX, SMR3B, SNAI2, SOX13, SPATA22, SPDEF, SPTSSB, SPX, SRGAP3, SRMS, STKLD1, STMND1,
SYT5, SYTL4, TAGLN2, TBL1XR1, TERB1, TIMM23B, TLR10, TMED10, TMEM100, TMEM278, TNFRSF19, TNMD, TOP1, TPH1, TRIP12, TROAP, TRPC7, TTC17, TXN2, UBE2U, UBQLNL, UROS, USP34, UTP18, VWA3B,
WDFY2, WFDC6, XCR1, XKRX, XRN1, ZC3H12B, ZMYND15, ZNF350, ZNF436, ZNF888, ZYG11B
